Organism: Homo sapiens
Source: Enrichr library L1000 Kinase and GPCR Perturbations
Set type: genes differentially expressed after knockdown, knockout, mutation or overexpression of the named gene
Resource: https://clue.io/

Up-regulated or higher (300):
GUSBP3, FNDC11, DCAKD, CARS1, RPLP2, PDGFA, CIB1, BORCS8, PLEKHF1, FRAT1, NACA2, MEF2A, KCNJ14, DSN1, NOP16, ASMT, STMN3, KMT2A, HRH1, CTBP2, ASTN1, BRF1, RAB22A, GTF2F1, LENEP,
GTPBP4, PGLYRP4, ST6GALNAC2, OR7C1, KAT8, PDX1, HLCS, SGCA, SLC6A11, BRDT, H2AC14, BAP1, ABO, VWA7, FUBP3, UTY, MYO1C, MRPS18C, FGF3, NCR2, OR3A2, MUC7, VIL1, MYH6, HIVEP3,
THAP3, DDX17, HABP4, SLC25A4, SLF2, APOBEC1, HRC, GPR31, FSD1, LOC100287590, MED18, TPH1, CFAP46, ARHGAP6, RANGRF, ADM2, GDNF, ALPI, ACTL7B, KLF3-AS1, EMP2, NAT8B, PAX3, PDP1, ITGA3,
FAM182B, DDX42, MINDY2, TTC21B, CIDEA, TGM3, GBX2, TNNT2, SLC10A3, POU2AF1, PMPCA, URB2, CRTC1, PIK3CG, COQ7, IGH, NMRK2, MOK, FOXD2, LINC00115, SOX1, NR6A1, H2BC11, HCN2, LRRC3,
FAM162A, MLST8, LAD1, FAM76A, WASL, MYB, KSR1, FAM120C, VSX1, H2BC14, ZC2HC1C, ONECUT2, TNS4, MYT1, SPN, ATP2B3, ANKMY1, FBXO24, NOP14-AS1, P2RX3, GUCY2C, VPS13C, PIK3R4, KIAA0319L, COL4A4,
PAX8, SLC12A4, ABCA2, ADAM18, CCT8L2, EPHA1, TAF9B, TUBGCP2, PPIAL4A, NBR2, HMG20B, SBF1, KIR2DL1, NDP, H4C13, TSR1, GFRA2, PPP4R2, ADCYAP1R1, SIAH1, BCOR, STX16, RPS2P45, PAPOLB, EEF2,
CYP3A43, IGKV4-1, MYLK3, PDE4DIP, FRMD8, SLC15A1, MMP7, MAPK4, TNP1, XYLB, MAP3K10, CDK5RAP2, WNT8B, MNX1, NDUFAF5, CHMP2A, KIR3DL3, COL17A1, BARX2, SEC14L3, CCN1, TXK, CFI, PTMA, PGK2,
NUP54, NT5C2, ZP2, CHI3L2, PHF14, USP22, MAPK11, NEUROD6, KCNK2, ABCB11, LOXL1, CTIF, DTX2, FADS3, ECE1, STK25, MGC12488, PHF20L1, PITX3, CREBBP, REXO2, IL1RN, FGF8, SPATA31C2, H3-4,
SLC45A2, ATP11A, CHMP1A, TBCD, KRT34, FAS, DDX24, ARF1, TKFC, HTR7, CEP135, N4BP2L2-IT2, LOC100130741, GATAD2A, HEATR1, CCDC40, BACH1, HOXD12, RXFP3, RNLS, ATF7, CHIT1, TUBB3, PKD2L2, PKP1,
FOXO1, TCP1, ABCF2, CHRNA4, TRAPPC10, CD164, COL4A3, TRMT9B, RPL13, NTN1, TBX10, VNN1, POLL, TNXB, SBNO1, IDH3B, PAM, PITPNM3, KCNA4, MBD2, MTO1, GM2A, RORB, ARHGAP26, USP39,
CBLB, RBFOX1, SPATA1, ZMYM5, AVPR1A, CDKL1, FMO5, FAF2, PHLDA3, RFX1, TSPAN32, RBP4, COPE, PDHB, PHLDA2, DRP2, CRYGC, PATJ, CPLX2, TENT5C, MYH15, PRAMEF12, GZMM, LAPTM4A, JAK3,
RBP3, IGKV1-5, GDF11, BAG5, PPID, MAP3K11, INPP4A, PRKCG, SLC25A31, VPS54, RRP8, LIMK1, CLDN1, SLC7A2, ASCL1, ICA1, FBXO40, DPYSL4, EFCAB6, DCLRE1B, RREB1, PPEF1, EIF5B, SEMA4F, LIPC

Down-regulated or lower (300):
TNFSF8, GGT5, CCDC9, ST3GAL6, REG1A, DTX2P1-UPK3BP1-PMS2P11, CD4, H2AJ, SLC12A9, GLI1, ABHD3, TGS1, DUSP9, PAH, ZBTB44, MRPS2, ENOPH1, CTDP1, TMED7, SINHCAF, IL23A, TGFB3, TFAP4, SNX4, CHRM5,
IL3, TRIM23, CDC37L1, CAPN6, CGRRF1, MLH1, ZNF350, GINS3, NAT2, PPP2R5A, HTR1B, OR12D2, PSMA2, MYL10, GLS2, OSGIN2, COX16, ATAD2B, UMOD, FMO4, TBC1D13, PRKCA, TAPBP, ATF7IP2, DMC1,
FBXO28, HIC1, CASP9, GABARAPL3, SPTBN4, MAGEB1, KRT35, PROZ, RPS21, NPEPL1, RPS6KA6, TDO2, PLD1, RAD51D, KDM5C, ADAR, JAK2, EVI2A, ARHGAP4, CHRD, KLHL20, NR2F6, CNOT1, PAOX, CELF3,
EFCAB14, GPR132, HP1BP3, MMP13, ZKSCAN7, ST6GAL1, SOX2, LOC100507284, PLA2G3, KRTAP5-9, DHRS9, RHO, COX10, NEUROG1, CCDC30, ATP5MC3, MTMR3, TERF1, ITPR2, MED20, PZP, LGALS13, APLNR, PIK3IP1, TYRO3,
LOC730227, DPF1, SRR, ALPP, IKBKB, TSR2, SVEP1, LOC282997, SNRNP70, SLC22A4, CSNK1E, KCNJ10, OLFML2B, ACVR1B, SMAD6, PRDM13, INPP5E, EIF2B5, CD80, PLAC1, PPP1R11, CNR2, SPRED2, RRH, MMD,
TIA1, KAT6A, NFX1, ANKRD49, KNTC1, CLMN, REL, RAD51, PBLD, DRG2, PLOD3, TTC38, MED8, MGAT5, GTF2A2, SZT2, PTCH2, ATAT1, EIF2B4, BLZF1, FBXO38, METTL3, HAL, HGFAC, PRP4K,
DPEP2, TOGARAM1, RPL9, STARD7, IDUA, IRGC, PPP2R1B, PDE3B, GLB1L, WDR37, BTBD7, RBM34, GPR137, EXTL2, ANKRD26, SLC30A10, RLN1, USH2A, TRAPPC14, PRKD3, TOMM40, GAN, GPR45, TRIP11, ALDH1A2,
PRX, AMPD3, COPS5, GRM6, TM9SF4, MAP3K9, FAM193B, MED31, PSKH1, FAM120A, SLC22A8, SLC39A9, MMP19, MIPEP, ARAF, KIAA0087, HMX1, VPS13D, MIEF1, ERP44, ATP2C1, TAOK2, SMARCD1, ERMAP, CASP8AP2,
SLC49A3, RUSC1, PMS2P1, MAGEC2, ZNF214, CLCN2, FCGR2C, BMP8B, VPS41, ZNF197, NAE1, SNAPC3, TTR, TMPRSS2, SIRT5, SCG2, TBKBP1, SLC13A4, CUZD1, ZBTB3, UNC5C, NDUFB4, GPC5, HAO2, ZNF35,
PCDH1, PAPOLG, GABRR1, WDR5B, DMXL1, BCS1L, RBM19, GATA4, RFC2, SCNM1, MCOLN3, VPS51, DTX4, SFT2D2, AQP6, EIF4EBP2, GK3, FAM13B, H2AC11, PRSS1, AAAS, OR10C1, NAA35, ZFYVE21, CAMTA1,
C1orf159, GRK2, ITSN1, PLA2G6, HPN, BCL7C, TNFRSF21, POU6F1, SLC7A8, VPS33B, KLHL18, RPS6KB2, CLK2, BMPR1A, WWTR1, MYO6, YIPF6, RRN3P1, PPAN, TAT, DHX30, PNLIPRP1, FGB, ROR1, CAMSAP1,
TNFSF10, RNF5, IKZF3, NR0B2, CCDC70, TAP2, LINC01963, KATNB1, ST20, RTF2, PCNX4, WWC3, SUPT7L, SLC22A1, BMP8A, HSD3B2, MTF2, HRH4, ZNF550, RABEP2, BET1, PCSK5, BAZ2B, CRNN, MICU1

Set: STK36 knockdown 96h PC3
